Set: Clopidogrel_NCI-H596
Species: Homo sapiens
Database: Harmonizome dataset Tahoe Therapeutics Tahoe 100M Perturbation Atlas
Description: Clopidogrel perturbation in NCI-H596 cell line (Tahoe Therapeutics)
Set type: drug perturbation
Association: gene-drug perturbation associations by differential expression of gene following drug perturbation
Measurement: gene expression by RNA-seq

Increased expression (100):
RPS6 LSAMP MDM2 CSNK1A1 PSD3 PDE10A BIRC6 ANKRD11 FAM13A PDE4D CTNNA1 CDH11 TCF7L2 JMJD1C FNDC3B LAMA4 H3-3B UBE2H ZNF292 PRKCA SEMA3C ERRFI1 KCNMA1 CD55 SEC24A
PIBF1 DOCK5 ARIH1 OGA WAC PGK1 GNAS HSP90B1 PITPNC1 CDK13 ZSWIM6 RBM39 RPL37A ARID4B FTH1 KMT2C HELZ AFF4 ERBIN SETD5 RBM25 AKAP9 RAD51B VMP1 PICALM
RPL11 P4HA1 OSMR RACK1 PTPN12 GLIS3 GIGYF2 SPOCK1 EIF1 SND1 ATXN1 RNF145 EXT1 SMYD3 ERO1A HNRNPC HIVEP2 PPP1R12A RBPJ MYCBP2 PCBP2 DSCAM CHRM3 BBX GLG1
COG5 KDM4C FNDC3A PRRC2C GFPT1 RPS6KC1 PTK2 MACF1 USP3 AHNAK SPTBN1 RABGEF1 NAP1L1 SCD UACA ACTG1 ADAMTS6 STC1 CARD16 CALU PPP6R3 ITCH ASPH RAB10 NAMPT

Decreased expression (100):
FN1, EGFR, GAPDH, MYO6, YBX3, PDIA3, CXCL8, VOPP1, MYO1E, KTN1, LDHA, MT2A, TIMP1, AGAP1, SLTM, PDE8A, RNF149, SAMD4A, SYNGAP1, RUNX1, TPM4, PIAS1, RPS13, RPL4, FMNL2,
TSC22D2, ARRDC3, NRIP1, FOXO3, TMSB10, PLOD2, TNRC6B, RPL32, ARHGAP29, ELL2, RPL12, KCNQ5, ASCC3, COL1A2, IGF2BP3, COL6A1, ZBTB20, HOOK3, MCL1, IGF2BP2, NEDD4L, HERC4, PRKG1, USP34, EIF4A1,
EIF4G2, TMEM165, GPC6, TRIO, MRPS6, ACTN1, EXOC4, GOLGB1, RPL35A, GPRC5A, CCNI, MKLN1, EMP1, INHBA, ANXA2, SERPINE1, RORA, RPL7, CD44, LRRFIP1, UBE2E2, PDE3A, PCCA, SPG11, HMGA2,
SPARC, SRRM2, ENO1, DNAJC3, GPHN, RPL19, RAB7A, WDFY3, EIF4A2, ZNF609, FTL, ARHGAP32, CCNL1, SLC25A37, NIPBL, CADM2, ANKRD17, MAP4, TGFBI, HDAC9, MED13L, TNKS, LRBA, NF1, MLEC
